BRD-K99252563_QL-XII-47_BT20_24_h_3.33_um
Homo sapiens, Harmonizome dataset LINCS L1000 CMAP Signatures of Differentially Expressed Genes for Small Molecules

Set type: small molecule perturbation
Association: gene-small molecule associations by differential expression of gene following small molecule perturbation
Measurement: gene expression by L1000 assay

Increased expression (223):
1060P11.3, ABHD4, ADAMTS5, AKAP8L, AKR1C3, ANGPT1, ANKRD10, ANKRD28, ANXA2, ARID4B, ARID5B, ARL8B, ATF3, ATF4, ATF7IP, AZGP1, AZU1, BACH1, BAZ2B, BCL6, BEX1, BHLHE41, BTG1, CBLB, CCDC28A,
CD44, CD55, CDKN1A, CDKN1B, CDKN1C, CELF2, CHD1, CHI3L1, CHIC2, CLDN10, CLK4, COL11A1, CSGALNACT2, CST1, CST2, CST4, CTBS, CTH, CXCL8, CYBRD1, CYLD, CYP1A1, DDB2, DDIT3, DDX52,
DEPP1, DLX2, DNAJB2, DNAJC12, DNAJC6, DST, DUSP1, DUSP14, EAPP, EFNA1, EGR1, EGR3, EP300, EPCAM, F13A1, FAM8A1, FEM1C, FGF13, FOSL1, FOSL2, FOXO1, FOXO4, GABARAPL1, GABPB1, GADD45A,
GADD45B, GATAD1, GBP2, GDF15, GEM, GLRX, GTF2B, H1-0, H1-2, H2AC6, H2BC12, H2BC12L, H2BC21, H2BC4, H2BC5, H4C8, HBP1, HES1, HMOX1, HSPBAP1, IFRD1, IGF1R, IGF2BP2, IL6R, IRS2,
ISG20, ITM2A, ITPR2, JMJD1C, JMJD6, KDM3A, KDM5A, KDM5B, KDM6A, KLF10, KLF7, KLHDC2, KLHL21, KLHL24, KYNU, LACTB2, LGALS3, MAFF, MAP7, MARCHF7, MBNL2, MED13L, MINDY1, MXI1, MYO6,
N4BP2L1, N4BP2L2, NAA16, NCOA2, NEFL, NFAT5, NFE2L2, NGDN, NOS3, NPC1, NR1D2, NR4A2, OSER1, PDLIM4, PEG3, PELI2, PER2, PGGHG, PHF21A, PHF3, PHLPP1, PLAAT3, PLEKHB1, PLIN2, PLPP2,
PPM1D, PSPC1, PTBP2, RAB9A, RB1CC1, RBKS, RCHY1, RIOK3, RIT1, RLF, RNF103, RNF13, RNMT, RRAGD, RSRC2, RYBP, SAT1, SATB1, SC5D, SCYL3, SELENOP, SERINC1, SERTAD2, SIK3, SIRT1,
SLC16A6, SLC19A2, SLC2A3, SLC30A1, SLC31A2, SLCO4A1, SNAPC1, SNCA, SOX9, SPAG9, SPART, SQSTM1, STK38L, STON1, STX1A, SWAP70, TBC1D15, TCF7L2, TCN1, TENT5A, TERF2IP, TFDP2, TFE3, TFPI, TGIF1,
TNFAIP6, TNFRSF12A, TPD52L1, TRH, TRPS1, TSG101, TTC17, TUBB2A, TUFT1, TUT7, TXNL4B, UBAP1, UBE2B, UBR2, UBR4, UBXN7, USP15, YTHDC1, ZBTB43, ZFP36, ZFR, ZMYM2, ZNF451

Decreased expression (165):
ABR, ADAM10, ADAMDEC1, AKT1, ALCAM, ARPC1A, ASPM, ATP2A2, AURKA, B3GNT1, BIRC5, C1orf116, C3, C6orf62, CALM1, CALM3, CALU, CCNA2, CCNG1, CD24, CDC20, CDH2, CDK1, CDK4, CENPF,
CEP55, CLCA4, CLIC3, CRABP2, CYP4B1, DDIT4, DLGAP5, DPYSL2, DPYSL3, EFCAB14, ELOVL6, ENO1, EPAS1, FABP5, FAM20B, FAM3C, FGFR3, FHL1, FOXM1, GALNT12, GINS1, GNB1, GPD1L, GTSE1, HADH,
HLA-DQA1, HMGCS1, HNRNPAB, HOPX, HPGD, HSP90B1, HSPA8, ICMT, ID1, IDH1, IGFBP5, ITGA4, JCHAIN, KAZN, KDELR2, KIF20A, KRT4, LAMB1, LAPTM4B, LGALS3BP, LIG1, LIPA, LMNB1, LPCAT1, LPCAT4,
LPL, MAD2L1, MAL, MALL, MAT2A, MCAM, MCM4, MGP, MPRIP, MPZL2, MTHFD2, MYBL1, MYBL2, MYCBP, MYH10, NBL1, NCAPG2, NDUFB2, NEK2, NR2F1, NR2F2, NXN, PAK4, PBK, PBX1,
PCNA, PDIA4, PDIA6, PGAM1, PGM1, PIK3C2B, PKM, PLCB3, PLK1, PODXL, PRKCD, PRKCZ, PSAT1, PSCA, PSMB8, PTGDS, RAC2, RARRES1, RCN1, RRM2, RTL8C, RTN1, S100A7, S100A9, SCARB2,
SCD, SDC1, SELENOW, SEPTIN11, SFN, SKP2, SLC2A10, SLPI, SMC4, SPARC, SPC25, SPINK5, SPTBN1, SRSF5, STMN1, SYNCRIP, TBC1D9B, TCF4, TFDP1, TFPI2, TIMELESS, TKT, TMEM47, TMEM97, TMPO,
TMSB15A, TNNC1, TOP2A, TRAK2, TRIP13, TSPAN13, TTC3, TUBB, TUBB4B, TUBG1, TWF2, TYMS, UBE2J1, UGT2B17, UPK1B
